Organism: Homo sapiens
Source: Harmonizome dataset CMAP Signatures of Differentially Expressed Genes for Small Molecules
Set type: small molecule perturbation
Association: gene-small molecule associations by differential expression of gene following small molecule perturbation
Measurement: gene expression by microarray

Increased expression (100):
- KIAA0040 (KIAA0040)
- CTNNA1 (catenin alpha 1)
- KIF3C (kinesin family member 3C)
- MYH10 (myosin heavy chain 10)
- RNASE4 (ribonuclease A family member 4)
- DAB2 (DAB adaptor protein 2)
- SGPP1 (sphingosine-1-phosphate phosphatase 1)
- HOXA9 (homeobox A9)
- PFN2 (profilin 2)
- EXPH5 (exophilin 5)
- ZNF862 (zinc finger protein 862)
- ANO10 (anoctamin 10)
- BIN1 (bridging integrator 1)
- SPINK2 (serine peptidase inhibitor Kazal type 2)
- DIPK1A (divergent protein kinase domain 1A)
- CYRIA (CYFIP related Rac1 interactor A)
- TMT1A (thiol methyltransferase 1A)
- CLGN (calmegin)
- CXADR (CXADR cell adhesion molecule)
- FUCA1 (alpha-L-fucosidase 1)
- CD59 (CD59 molecule (CD59 blood group))
- FEZ1 (fasciculation and elongation protein zeta 1)
- ETV1 (ETS variant transcription factor 1)
- TPH1 (tryptophan hydroxylase 1)
- HSPA2 (heat shock protein family A (Hsp70) member 2)
- RUBCNL (rubicon like autophagy enhancer)
- TUFT1 (tuftelin 1)
- ADGRL2 (adhesion G protein-coupled receptor L2)
- DOCK4 (dedicator of cytokinesis 4)
- GCH1 (GTP cyclohydrolase 1)
- ELOVL4 (ELOVL fatty acid elongase 4)
- DDAH2 (DDAH family member 2, ADMA-independent)
- NCAM1 (neural cell adhesion molecule 1)
- RALGPS2 (Ral GEF with PH domain and SH3 binding motif 2)
- RAB26 (RAB26, member RAS oncogene family)
- SLC25A23 (solute carrier family 25 member 23)
- PEX11A (peroxisomal biogenesis factor 11 alpha)
- PLS1 (plastin 1)
- PMP22 (peripheral myelin protein 22)
- SERPINB9 (serpin family B member 9)
- CRELD1 (CRELD disulfide isomerase 1)
- CTSV (cathepsin V)
- GLRX (glutaredoxin)
- NXPE3 (neurexophilin and PC-esterase domain family member 3)
- SERPINI1 (serpin family I member 1)
- ASRGL1 (asparaginase and isoaspartyl peptidase 1)
- LIMA1 (LIM domain and actin binding 1)
- RGL1 (ral guanine nucleotide dissociation stimulator like 1)
- ARG2 (arginase 2)
- POU4F1 (POU class 4 homeobox 1)
- PDE4DIP (phosphodiesterase 4D interacting protein)
- AMIGO2 (adhesion molecule with Ig like domain 2)
- MYBL1 (MYB proto-oncogene like 1)
- CSRP2 (cysteine and glycine rich protein 2)
- DNAJC6 (DnaJ heat shock protein family (Hsp40) member C6)
- KIF5C (kinesin family member 5C)
- ARMC9 (armadillo repeat containing 9)
- STAT4 (signal transducer and activator of transcription 4)
- PALLD (palladin, cytoskeletal associated protein)
- LEF1 (lymphoid enhancer binding factor 1)
- INA (internexin neuronal intermediate filament protein alpha)
- NCOR2 (nuclear receptor corepressor 2)
- POU6F1 (POU class 6 homeobox 1)
- TUBB2A (tubulin beta 2A class IIa)
- GIPC1 (GIPC PDZ domain containing family member 1)
- ABCG1 (ATP binding cassette subfamily G member 1)
- PGBD5 (piggyBac transposable element derived 5)
- CPM (carboxypeptidase M)
- MRNIP (MRN complex interacting protein)
- TPM1 (tropomyosin 1)
- LILRB3 (leukocyte immunoglobulin like receptor B3)
- CTNS (cystinosin, lysosomal cystine transporter)
- CDS2 (CDP-diacylglycerol synthase 2)
- MARCKS (myristoylated alanine rich protein kinase C substrate)
- TTLL1 (TTL family tubulin polyglutamylase complex subunit L1)
- FDXR (ferredoxin reductase)
- NLRP1 (NLR family pyrin domain containing 1)
- PLXNA3 (plexin A3)
- MPZL1 (myelin protein zero like 1)
- ADA2 (adenosine deaminase 2)
- MAMLD1 (mastermind like domain containing 1)
- POU5F1B (POU class 5 homeobox 1B)
- RIMS3 (regulating synaptic membrane exocytosis 3)
- TPD52L1 (TPD52 like 1)
- CDS1 (CDP-diacylglycerol synthase 1)
- VPS50 (VPS50 subunit of EARP/GARPII complex)
- TMEM255A (transmembrane protein 255A)
- BLVRA (biliverdin reductase A)
- DSP (desmoplakin)
- ST3GAL5 (ST3 beta-galactoside alpha-2,3-sialyltransferase 5)
- EFNA4 (ephrin A4)
- CLCN4 (Cl-/H+ antiporter 4)
- F11R (F11 receptor)
- GRAMD2B (GRAM domain containing 2B)
- TSPAN13 (tetraspanin 13)
- ATP1B1 (ATPase Na+/K+ transporting subunit beta 1)
- SGCE (sarcoglycan epsilon)
- ANG (angiogenin)
- GNA11 (G protein subunit alpha 11)
- FOXD1 (forkhead box D1)

Decreased expression (99):
- TRABD (TraB domain containing)
- FHL3 (four and a half LIM domains 3)
- PUS1 (pseudouridine synthase 1)
- DPH2 (diphthamide biosynthesis 2)
- MYBPH (myosin binding protein H)
- DCAF13 (DDB1 and CUL4 associated factor 13)
- TFAP4 (transcription factor AP-4)
- ASPSCR1 (ASPSCR1 tether for SLC2A4, UBX domain containing)
- LANCL2 (LanC like glutathione S-transferase 2)
- AGPAT3 (1-acylglycerol-3-phosphate O-acyltransferase 3)
- METTL1 (methyltransferase 1, tRNA methylguanosine)
- CD320 (CD320 molecule)
- PARP12 (poly(ADP-ribose) polymerase family member 12)
- KRI1 (KRI1 homolog)
- BPI (bactericidal permeability increasing protein)
- PEMT (phosphatidylethanolamine N-methyltransferase)
- TRIM25 (tripartite motif containing 25)
- P2RY6 (pyrimidinergic receptor P2Y6)
- TMUB2 (transmembrane and ubiquitin like domain containing 2)
- NRBP1 (nuclear receptor binding protein 1)
- SKI (SKI proto-oncogene)
- H2BC10 (H2B clustered histone 10)
- UNG (uracil DNA glycosylase)
- PMFBP1 (polyamine modulated factor 1 binding protein 1)
- ZBTB3 (zinc finger and BTB domain containing 3)
- FGL1 (fibrinogen like 1)
- IFRD2 (interferon related developmental regulator 2)
- CYP20A1 (cytochrome P450 family 20 subfamily A member 1)
- PIM2 (Pim-2 proto-oncogene, serine/threonine kinase)
- TASL (TLR adaptor interacting with endolysosomal SLC15A4)
- HSPBP1 (HSPA (Hsp70) binding protein 1)
- CYP27B1 (cytochrome P450 family 27 subfamily B member 1)
- TGFBRAP1 (transforming growth factor beta receptor associated protein 1)
- TNFRSF12A (TNF receptor superfamily member 12A)
- TOE1 (target of EGR1, exonuclease)
- MYC (MYC proto-oncogene, bHLH transcription factor)
- NOL10 (nucleolar protein 10)
- BSCL2 (BSCL2 lipid droplet biogenesis associated, seipin)
- ERN2 (endoplasmic reticulum to nucleus signaling 2)
- SMARCB1 (SWI/SNF related BAF chromatin remodeling complex subunit B1)
- FPGS (folylpolyglutamate synthase)
- RFPL1S (RFPL1 antisense RNA 1)
- FGL2 (fibrinogen like 2)
- PRR14L (proline rich 14 like)
- TTC27 (tetratricopeptide repeat domain 27)
- ZNHIT2 (zinc finger HIT-type containing 2)
- ISOC2 (isochorismatase domain containing 2)
- ZBTB48 (zinc finger and BTB domain containing 48)
- XAF1 (XIAP associated factor 1)
- CHMP6 (charged multivesicular body protein 6)
- CLTCL1 (clathrin heavy chain like 1)
- KCTD15 (potassium channel tetramerization domain containing 15)
- KRT8P12 (keratin 8 pseudogene 12)
- USP36 (ubiquitin specific peptidase 36)
- METTL16 (methyltransferase 16, RNA N6-adenosine)
- NR1D2 (nuclear receptor subfamily 1 group D member 2)
- LOC157562
- CARD9 (caspase recruitment domain family member 9)
- NUDT15 (nudix hydrolase 15)
- MX1 (MX dynamin like GTPase 1)
- TRMT2A (tRNA methyltransferase 2A)
- LIN7B (lin-7 cell polarity scaffold B)
- PIK3R5 (phosphoinositide-3-kinase regulatory subunit 5)
- ALS2CL (ALS2 C-terminal like)
- ARID5A (AT-rich interaction domain 5A)
- PTGES2 (prostaglandin E synthase 2)
- PBLD (phenazine biosynthesis like protein domain containing)
- DEPDC5 (DEP domain containing 5, GATOR1 subcomplex subunit)
- LRRK1 (leucine rich repeat kinase 1)
- GEMIN4 (gem nuclear organelle associated protein 4)
- ECHDC2 (enoyl-CoA hydratase domain containing 2)
- IFI6 (interferon alpha inducible protein 6)
- IFIT2 (interferon induced protein with tetratricopeptide repeats 2)
- AVEN (apoptosis and caspase activation inhibitor)
- LMNB1 (lamin B1)
- UNC93B1 (unc-93B1 regulator of TLR signaling)
- MATK (megakaryocyte-associated tyrosine kinase)
- LILRB4 (leukocyte immunoglobulin like receptor B4)
- TRAPPC14 (trafficking protein particle complex subunit 14)
- DGAT1 (diacylglycerol O-acyltransferase 1)
- QTRT1 (queuine tRNA-ribosyltransferase catalytic subunit 1)
- DTWD1 (DTW motif tRNA-uridine aminocarboxypropyltransferase 1)
- LNPEP (leucyl and cystinyl aminopeptidase)
- TBXAS1 (thromboxane A synthase 1)
- RNH1 (ribonuclease/angiogenin inhibitor 1)
- TMEM39B (transmembrane protein 39B)
- SNHG3 (small nucleolar RNA host gene 3)
- DDN (dendrin)
- SNAPC4 (small nuclear RNA activating complex polypeptide 4)
- BAHCC1 (BAH domain and coiled-coil containing 1)
- PRR4 (proline rich 4)
- URB2 (URB2 ribosome biogenesis homolog)
- PLA2G15 (phospholipase A2 group XV)
- PGP (phosphoglycolate phosphatase)
- ARRB1 (arrestin beta 1)
- FES (FES proto-oncogene, tyrosine kinase)
- FAM204A (family with sequence similarity 204 member A)
- NOP2 (NOP2 nucleolar protein)
- RHOB (ras homolog family member B)

Gene set: trichostatin A-2904
